Organism: Homo sapiens
Source: Harmonizome dataset Carcinogenome Chemical Perturbation Carcinogenicity Signatures
Set type: small molecule perturbation
Association: gene-small molecule perturbation associations by differential expression of gene following small molecule perturbation
Measurement: gene expression by L1000 assay

Increased expression (39):
HERC6, SKIC8, INTS3, SQOR, CCNA1, WDTC1, BPHL, CD40, RRAGA, APBB2, EGF, NSDHL, PMM2, CDPF1, RNF167, EVL, SRC, SSBP2, MRPL4, CXCL11, STX1A, GPATCH8, RASAL1, FGL1, TOGARAM1,
GATA2, GDPD5, MAPKAPK5, AACS, SLURP1, TMEM164, UBA5, OSBP, IKZF1, AOPEP, ZDHHC13, UBP1, PYGB, CCL8

Decreased expression (25):
- HSD17B11 (hydroxysteroid 17-beta dehydrogenase 11)
- IARS2 (isoleucyl-tRNA synthetase 2, mitochondrial)
- CCNB2 (cyclin B2)
- CD320 (CD320 molecule)
- ZMIZ1 (zinc finger MIZ-type containing 1)
- SLC35F2 (solute carrier family 35 member F2)
- NGRN (neugrin, neurite outgrowth associated)
- TWF2 (twinfilin actin binding protein 2)
- RFC2 (replication factor C subunit 2)
- GNAS (GNAS complex locus)
- HLA-DMA (major histocompatibility complex, class II, DM alpha)
- TLE1 (TLE family member 1, transcriptional corepressor)
- ST6GALNAC2 (ST6 N-acetylgalactosaminide alpha-2,6-sialyltransferase 2)
- FABP5 (fatty acid binding protein 5)
- SLC7A5 (solute carrier family 7 member 5)
- OXA1L (OXA1L mitochondrial inner membrane insertase)
- CASP7 (caspase 7)
- ODF2 (outer dense fiber of sperm tails 2)
- LOC124900275 (extensin-like)
- AP3M2 (adaptor related protein complex 3 subunit mu 2)
- COLGALT2 (collagen beta(1-O)galactosyltransferase 2)
- XYLT2 (xylosyltransferase 2)
- SYNGAP1 (synaptic Ras GTPase activating protein 1)
- IER3 (immediate early response 3)
- ZW10 (zw10 kinetochore protein)

Gene set: CRCGN008_HEPG2_24H:B24
2,4-dimethoxyaniline.hcl 1.26 um perturbation at 24 h in HEPG2 (Carcinogenome)
